REST SHRNA C2 HUMAN GSE90068 PBPA RNASEQ UP
Homo sapiens, ChEA3 benchmark signatures

Content: genes that go up after a single transcription factor is knocked out, knocked down or overexpressed (GEO study)

Genes (306):
ADAMTS12, ADGRL2, AGTR1, AHNAK2, ALDH3A2, ALDOA, ANPEP, ANTXR2, ANXA6, APCDD1, APOE, APP, ARL4C, ASCL1, ASIC1, ASPH, ASS1, ATP1A1, ATP2A2, ATP5F1A, ATP5F1B, ATP6V1A, B4GALT1, BCL2L11, BMP2,
BMPER, BRINP1, C1R, C1S, C3, CACNA1A, CALR, CALU, CAMK2N1, CAPG, CCN5, CCND1, CD63, CD82, CDC42EP3, CDH11, CDKN1A, CDON, CELF2, CFAP251, CFH, CHPF, CHST11, CHST15, CIT,
CLSTN2, CLTC, CLU, CMKLR1, COL11A1, COL1A1, COL1A2, COL5A1, COL5A2, COL5A3, COL6A1, COL6A2, COL6A3, CPE, CREG1, CRYAB, CST3, CTNNA1, CTSL, CUZD1, CXCL12, CYB5R3, DCN, DDX5, DMPK,
DOC2B, DPP4, DSEL, DUSP4, DYNC2H1, EEF1G, EIF3C, EIF4A1, ELOVL5, EMILIN1, EML4, ENO1, ENPP2, ERLN, F2RL2, FABP5P11, FAM20A, FAT1, FBLN2, FBN2, FGF23, FGL2, FKBP14, FN1, FNDC1,
FOSL2, FTH1, GALNT10, GALNT18, GALNT5, GAPDH, GAS7, GJB2, GNS, GOLM1, HEPH, HLA-A, HLA-B, HLA-C, HMOX1, HNRNPA2B1, HOOK1, HSP90AB1, HSP90B1, HSPA5, HSPA9, HSPB6, HSPD1, HTRA1, IFI6,
IFITM3, IGF2, IGF2R, IGFBP3, IGFBP4, IGFBP5, INHBA, ISLR, ITGA7, ITGBL1, ITIH5, KCTD10, KCTD12, KIF1C, KLF10, LAMC1, LDHA, LDLR, LIPG, LMAN1, LMNA, LOXL1, LOXL4, LPAR4, LPGAT1,
LRRC32, LTBP1, LUM, MAFB, MAN1C1, MAN2A1, MAP1B, MAP4K4, MASP1, MAT2A, MDK, MDM2, MEST, METAP1, MFAP4, MLEC, MLLT11, MMP14, MMP2, MT-ATP6, MT-ND1, MT-ND2, MT-ND6, MTND2P28, MTRNR2L1,
MTRNR2L10, MTRNR2L11, MTRNR2L12, MTRNR2L4, MTRNR2L6, MTRNR2L8, MVP, MXRA8, NAMPT, NAV1, NBPF14, NCOR2, NDUFV3, NEFL, NFIX, NNMT, NOMO1, NOMO2, NOTCH2, NOTCH3, NR3C1, NRCAM, NRN1, OLFML2B, OS9,
OSBPL3, P4HA2, P4HB, PADI2, PAPPA, PCSK6, PCSK7, PFN2, PGAM4, PGD, PGK1, PHC2, PHLDA1, PKD1, PKM, PLBD2, PLPP3, PLTP, PLXDC1, PLXDC2, POR, POU3F2, PPM1L, PPP1R12B, PRRX1,
PRSS12, PTGDS, PTGER3, QSOX1, RARRES2, RCN1, RCN3, RGMB, RIMS3, RPS17, RPS19, RPS2, RPS9, RRBP1, RTN3, RUNX1, S100A4, SCG2, SDC2, SEC61A1, SECTM1, SEMA6B, SERINC2, SERPINF1, SERPING1,
SFPQ, SFRP1, SH3PXD2A, SHC1, SIRPA, SLC16A1, SLC1A3, SLIT3, SNED1, SOD2, SPARC, SPON1, SPTBN1, SSR3, SSTR1, ST3GAL1, ST3GAL4, STAT1, STAT3, STMN2, STS, STT3B, SULF1, SULF2, SVIL,
TENM2, TENM3, TENM4, TFPI2, TFRC, TGFBI, TGFBR2, TGM2, THBS1, TIMP1, TMEM132A, TMEM158, TNFAIP2, TNFRSF10B, TNS1, TNXB, TTYH3, TUBA1A, TXNDC5, UBE3C, UCHL1, VCAN, VCP, VDAC1, VEGFA,
VOPP1, YBX3, YWHAB, YWHAG, ZNF302, ZPR1
